AA-51-RY00_0.1uM
Homo sapiens, Harmonizome dataset NIBR DRUG-seq U2OS MoA Box Gene Expression Profiles

Dose=0.1uM, Chlorambucil (Novartis, 2708)

Link: https://pubchem.ncbi.nlm.nih.gov/compound/2708
Set type: drug perturbation
Association: gene-drug perturbation associations by differential expression of gene following drug perturbation
Measurement: gene expression by RNA-seq

Increased expression (22):
- PPP4C (protein phosphatase 4 catalytic subunit)
- COX8A (cytochrome c oxidase subunit 8A)
- RPLP1 (ribosomal protein lateral stalk subunit P1)
- RHOG (ras homolog family member G)
- MTLN (mitoregulin)
- LOC112694756 (uncharaterized LOC112694756)
- BCL2L12 (BCL2 like 12)
- PHPT1 (phosphohistidine phosphatase 1)
- RPL18A (ribosomal protein L18a)
- APRT (adenine phosphoribosyltransferase)
- KRT17 (keratin 17)
- LAMTOR1 (late endosomal/lysosomal adaptor, MAPK and MTOR activator 1)
- SCAND1 (SCAN domain containing 1)
- TIMM17B (translocase of inner mitochondrial membrane 17B)
- YBX1 (Y-box binding protein 1)
- RPS15 (ribosomal protein S15)
- SSNA1 (SS nuclear autoantigen 1)
- CLIC1 (CLIC family member 1)
- RPS27 (ribosomal protein S27)
- CPTP (ceramide-1-phosphate transfer protein)
- RPL38 (ribosomal protein L38)
- EIF5AL1 (eukaryotic translation initiation factor 5A like 1)

Decreased expression (9):
RAB5IF, LRRC37B, DSTYK, RPL11, TOR1B, WTAP, S100PBP, RPL32, C1QBP
